Organism: Homo sapiens
Source: Enrichr library L1000 Kinase and GPCR Perturbations
Set type: genes differentially expressed after knockdown, knockout, mutation or overexpression of the named gene
Resource: https://clue.io/

Up-regulated or higher (300):
A4GNT, AASS, ABCC9, ACSL6, ADAM18, AFF2, AGTR2, AKAP13, ALDH9A1, ALOX5, ALPK1, ANO2, ANP32A-IT1, AP1B1, APC, APOL3, ART1, ASAP2, ATAD5, ATG10, ATOH1, ATP1B4, ATP2C2, ATXN8OS, B3GALT2,
B3GNT4, BAG5, BFSP2, BMAL2, BTBD7, BTC, C14ORF56, C22orf46P, C9ORF38, CCL16, CCT4, CCZ1, CD101, CDH20, CDH7, CDH9, CDK2AP2, CEBPA, CEP152, CFAP46, CHD5, CHRM3, CHRNB2, CHRNB4, CHRND,
CKMT2, CLPS, CLXN, CMKLR2, CNGB3, CNKSR1, CNTNAP3B, CRISP2, CSF3, CSN1S1, CTAGE1, CUL2, CYP2C18, DAGLA, DAPK2, DCTN1, DEF6, DHX34, DIAPH3, DOCK6, ECEL1, ECSIT, EFNA2, EIF3M, EMCN,
EMID1, ENTREP2, ERGIC3, EYA3, FAM204A, FAM76A, FBXW10B, FETUB, FGD2, FGF18, FOXG1, FOXP3, FSTL4, FZD8, GABRA4, GABRB3, GABRG3, GABRP, GAD2, GARNL3, GDNF, GNL3LP1, GPR135, GPR137, GPX5,
GRAP2, GSTA4, H2AC15, H2AX, H3-4, H3C12, H4C6, HEATR3, HEYL, HMGN5, HRH4, HTR7P1, IBA57, IFNA14, IFNA16, IFNA4, IFNW1, IFRD1, IFT20, IGH, IGHA1, IL17A, IL18BP, IL2, IL3,
INPP5K, INTS9, ITGB1, KALRN, KANK2, KANSL1L, KCNA4, KCNG1, KCNH1, KCNJ5, KCNMB2, KCNV1, KDM3A, KHDC4, KIAA0087, KIAA0509, KNL1, KRT35, KRTAP2-4, KRTAP4-7, LAMA2, LBX1, LCOR, LDHC, LILRA2,
LINC01587, LINC02249, LLPH, LOC100134713, LOC100272216, LOC100507619, LOC729164, LOC79999, LRRC23, LRTM1, LYPLA2, MAGOH2P, MARCHF5, MAS1, MAU2, MEG3, MGAT1, MLL4, MPDZ, MSRB2, NAA50, NAA60, NCF1C, NDST4, NDUFAF5,
NECAB2, NIN, NOC3L, NPC1, NR2C1, NR5A1, NRDE2, NSUN7, NUDCD3, NUP188, OGA, OPN1SW, OPRM1, OR6A2, PAH, PAX3, PAX4, PCDHA10, PCDHA2, PDE4C, PDE4DIP, PHF20, PIGL, PIK3R4, POLR1B,
POLR3F, POPDC2, PPARA, PPP1R12B, PPP1R16B, PRAMEF10, PRDM1, PRELID3B, PREX2, PRND, PRR11, PRX, PSG11, PTTG2, PXMP2, PXMP4, RAB26, RAB7A, RABEPK, RAVER2, RBM26, RBMS2, RCBTB1, RFC1, RGSL1,
RNF130, RORB, RTEL1, RUFY3, S1PR2, SCN11A, SIGLEC7, SIGLEC8, SIX6, SLC12A6, SLC22A13, SLC25A30, SLIT1, SMAD5-AS1, SMG5, SNTB2, SOCS6, SP3P, SPATA6L, SPIN2A, SREK1IP1, SSTR2, SSX5, ST20, ST3GAL6,
SV2C, SYCE1L, SYNPO2L, SYT5, TAF1, TAF6, TAF6L, TAS2R14, TBX1, TCF20, TECPR2, TEX13A, TGM2, TLX1, TMC7, TMED7, TMEM231, TNFSF15, TNPO1, TRADD, TRD, TRIL, TRMT44, TRPM4, TRPM8,
TSHB, TUBA1B, ULBP2, UPK2, VEZT, VNN2, VPS35, WDR44, WWC1, XCR1, YY1, ZFPL1, ZGPAT, ZMYND10, ZNF148, ZNF154, ZNF221, ZNF287, ZNF428, ZNF44, ZNF544, ZNF586, ZNF611, ZNF75D, ZNF79

Down-regulated or lower (300):
ACADL ACADS ACVR2A ADAMTS2 ADCK2 AIRE ALDH1B1 ALOX12P2 ALX3 AMBN ANAPC15 ANTXR1 ANXA11 ARF3 ARFGAP2 ASB13 ASIP ATF7IP2 ATG9A ATP10A ATP2C1 ATP8B2 BCL2L14 BLTP1 BMP15
BMP3 BSCL2 BTBD18 C1QTNF1 CA14 CACFD1 CANX CAPN2 CASP6 CASR CAT CBX8 CDC37L1 CDK1 CDK9 CDKN2A-AS1 CFL1 CGRRF1 CHPF CIITA CLDN14 CNOT4 CNTN1 COA7 COQ10B
COQ6 COQ8A COX4I1 CPAP CPT1A CRHR1 CTDSP2 CTNNA3 CTSL CYP4A11 DBH DDX50 DDX51 DGCR11 DIABLO DKKL1 DLG3 DLGAP5 DNAH3 DNAJA4 DUSP8 EFR3B EIF2B1 ELAC2 ELF1
ELP3 ENO2 EXOG FBXL14 FBXO42 FBXO7 FICD FIRRM FMO6P FRS3 GABPA GABRQ GABRR2 GALT GCHFR GIGYF2 GIT2 GLT8D2 GNAO1 GOLGA8G GOT2 GPAA1 GPC5 GPR12 GPX3
GRB2 GRHPR GRIN2C H3C6 HDGF HMGCL HMGCS2 HMGN2 HNRNPD HOXC5 HP1BP3 HS1BP3 HTR2A IDUA IHH IKZF3 IL22 IRF3 JUND KANK1 KAT8 KBTBD11 KCNC1 KCND1 KCNH2
KCNK10 KCTD2 KDM8 KIR3DX1 KITLG KLHDC4 KLRA1P KMT2D KRT3 KRTAP5-9 LIMS3 LINC00652 LOC100507009 LOC57399 LONRF3 LPCAT4 LSM1 LSR LUC7L3 MAGI1 MAP3K6 MAX MBTPS1 METTL22 MFN1
MGST3 MLYCD MOCS3 MR1 MRPL46 MRPL49 MTG1 MTMR12 MTMR2 MYH4 MYO19 MYO5A NAA11 NAB1 NAPG NDUFB6 NDUFB8 NEFM NENF NEUROD2 NFX1 NHEJ1 NOS3 NPTXR NPY6RP
NSL1 NUDT13 OCEL1 OPTN OR7A5 OXT PARPBP PART1 PCDHB11 PCDHGA1 PCIF1 PCNA PDK2 PEX10 PFN2 PGPEP1 PHF21A PIAS2 PISD PIWIL2 PLEKHM2 PNMA2 POLG2 PPIA PPIB
PPP1R2 PRDM11 PRDM2 PRKAR2A PRR13 PSMC5 PTPRN PXN RAD54L2 RBL2 RBM12B-AS1 RBM15 RENBP RETREG2 RGP1 RNF17 RPL7A RSRC2 RUSF1 SATB1 SC5D SCAPER SDHAP1 SEC31A SEMA3C
SERPINB10 SETD2 SGK2 SHISAL1 SIL1 SIN3B SLC1A5 SLC1A6 SLC20A1 SLC29A2 SLC30A5 SLC35A2 SLC8B1 SMAGP SMG8 SNAPC5 SNRNP27 SNRPN SOCS3 SPHK2 SRGN SRP54 STMN3 STX17 STX3
SYDE1 SYNC SZT2 TAX1BP3 TBC1D15 TCP10L3 TERF1 TEX261 TIMM17A TM9SF1 TMEM140 TMEM164 TMEM53 TNFAIP1 TNNI3K TPD52 TRAM1 TRDMT1 TRIM46 TSFM TSPAN4 TTC27 TTC28 U2SURP UBE2NL
UBIAD1 UCK2 UGGT1 UPK3A UQCRB URGCP UROD USP18 USP25 UTP20 VEZF1 VPS13C WASF2 WDR13 WDR4 ZBTB1 ZBTB5 ZDHHC3 ZNF205-AS1 ZNF236 ZNF35 ZNF556 ZNF614 ZNF638 ZNF764

Gene list: RARB knockdown 96h A375
